PTGER1
Homo sapiens, CM4AI KOLF21J CRISPRi Gene Perturbation Atlas, Harmonizome

Up-regulated genes (233):
ABCA13, ABCC3, ABCG8, ACP7, ACSM5, AGXT2, ALDH3A1, ALPG, AMN, ANKRD30B, AQP7, ARHGAP36, ATP13A4, AVIL, BRI3BP, C1QTNF9B, C5AR1, C5AR2, C5orf58, CA14, CABP5, CALR3, CAPZA1, CCDC102B, CCDC194,
CCER1, CCND1, CDKN2A, CEACAM16, CEACAM6, CFAP100, CFAP141, CFAP276, CFAP52, CIMAP2, CKM, COLGALT2, COX10, CRABP1, CTNNAL1, CYP4F22, DACT3, DDHD1, DDX43, DDX49, DEFB1, DPPA2, DPYSL3, DUOX2, EHBP1L1,
EMILIN2, EMP1, EZHIP, F10, FAM90A26, FAM9C, FER1L6, FGF21, FIBIN, FMN1, FNIP1, FRK, GAD1, GBP4, GDPD4, GET1, GMFG, GNA15, GOLGA8R, GPR52, GPRASP3, GPRC6A, GRAMD2A, GRIN3B, GSG1,
GSTM5, H2BC1, HAPLN2, HDDC2, HIGD2B, HPR, HTR6, IL10RA, IL18, INF2, IRX5, ITGAD, ITGAL, JAGN1, JKAMP, KCTD3, KNG1, KRTAP13-4, LGALS12, LHFPL7, LOC124903233, LPA, MAGED4, MEGF9, MFSD6L,
MOB3B, MORN5, MRGPRE, MS4A6E, MSANTD1, MTMR12, MX1, MYH3, MYL10, MYMK, MYO7A, MYOZ2, NDUFC1, NFAM1, NFIX, NME8, NMUR1, NR1I3, NRROS, NSD2, NUPR1, NUTM2D, NWD1, ODF1, OR2A14,
OSBPL9, PATE4, PCDHAC1, PCDHB10, PET100, PEX7, PGM5, PHOX2A, PIWIL1, PKHD1L1, PLA2G4E, PLD6, PLPP3, PM20D2, PNLIP, PNOC, PNPLA3, POC1A, POLR2J2, PON3, POR, POTEF, PPP1R3G, PRR29, PRR4,
PRRT1B, PRSS53, PSTPIP1, PTPRC, PYHIN1, RAET1E, RBPJ, RHOJ, RIIAD1, RNF113A, RNF17, ROM1, RPL41, RPS6, RPUSD2, RSPH10B2, SAMD15, SAMD8, SATB2, SCN3A, SCRT2, SEC22A, SELENOF, SETSIP, SHISA3,
SIM1, SLC1A2, SLC22A24, SLC30A2, SLC35D3, SLC38A3, SLC39A4, SLC48A1, SLC6A12, SLC6A18, SMARCAL1, SMIM31, SNAI2, SNX2, SOSTDC1, SP7, SPACA3, SPATS1, SPDEF, SPDYC, SPINK1, SPINK6, SPINK9, SRL, STK10,
STT3A, SYT15, SYTL4, TACSTD2, TAF9B, TAS1R1, TEX12, TGM7, THAP6, THSD1, TIGD6, TMEM109, TMEM119, TMEM132D, TNFRSF9, TRIM7, TRPC5OS, TRPM1, TTLL2, TUBB8, UBR7, USP51, VAX2, VIPAS39, VWDE,
WAS, WNT8B, ZACN, ZC2HC1B, ZFR, ZNF439, ZPLD1, ZSWIM2
